Gene set: Ipatasertib_NCI-H596
Species: Homo sapiens
Database: Harmonizome dataset Tahoe Therapeutics Tahoe 100M Perturbation Atlas
Description: Ipatasertib perturbation in NCI-H596 cell line (Tahoe Therapeutics)
Set type: drug perturbation
Association: gene-drug perturbation associations by differential expression of gene following drug perturbation
Measurement: gene expression by RNA-seq

Increased expression (44):
GAPDH, ASPH, LPP, PRELID2, ATXN1, SBF2, PKM, SERPINE1, ERO1A, USP34, PABPC1, DSCAM, RPS12, LDHA, PLOD2, SMYD3, EXT1, RPS8, FNDC3B, MYO1E, PTK2, GBE1, PDE10A, CD44, CDH13,
GPRC5A, VIM, MKLN1, MYCBP2, PRKCA, IGFBP3, TPT1, RPLP1, RPS6, ACTG1, AGAP1, RPS3, FN1, JMJD1C, RPLP2, ITGB1, FTL, PSD3, DOCK4

Decreased expression (50):
PDE4D FNDC3A CXCL8 PLCB1 HMGA2 HNRNPU PDE3A RIGI EGFR BBX ZC3HAV1 THSD4 PARD3 SRGAP1 SLTM HSPA5 AOPEP SAMD4A RABGEF1 PDLIM5 TXNRD1 CADM2 PTMA PITPNC1 KMT2C
SETD5 TAX1BP1 CD55 STC1 TCF12 APP HSP90B1 HLA-B SLC2A13 NFKBIA SRPK2 NDRG1 PRRC2C RPS16 HSP90AA1 EIF1 MT2A TMSB10 MYO6 IGF2 RPL37A GRB10 TPM4 TRIO AHNAK
